AA-15-VA57_0.1uM
Homo sapiens, Harmonizome dataset NIBR DRUG-seq U2OS MoA Box Gene Expression Profiles

Dose=0.1uM, p-Tolueneboronic acid, Endothelial Lipase (EL) Inhibitors targeting LIPG (Novartis, 79799)

Link: https://pubchem.ncbi.nlm.nih.gov/compound/79799
Set type: drug perturbation
Association: gene-drug perturbation associations by differential expression of gene following drug perturbation
Measurement: gene expression by RNA-seq

Increased expression (21):
TIMM8B, NME1-NME2, UBC, MRPL37, RPL31, EIF3H, VIM, FKBP1A, CCT7, RPS11, RPL28, MCM4, NUP93, DHX40, NDUFA11, RPL5, RBM3, UQCR10, RPLP2, MYL2, LOC112694756

Decreased expression (20):
MXD4, NOA1, SLC66A2, RSAD1, NIT1, SEC14L2, TP53RK, CERS2, SELENOS, EIF4B, CLU, GPSM2, FAM32A, RSPO4, ZCCHC17, DHRS2, SERGEF, GINS1, SRF, GRIPAP1
